BRD-K40923781
Homo sapiens, Harmonizome dataset LINCS L1000 CMAP Chemical Perturbation Consensus Signatures

Set type: small molecule perturbation
Association: gene-small molecule associations by differential expression of gene following small molecule perturbation
Measurement: gene expression by L1000 assay

Increased expression (203):
IQGAP1, ATP2A2, PPP2CA, ACLY, PIP4K2A, AGTPBP1, SNTB1, RASGRP3, AARS1, DOCK2, SF3B1, TADA2A, ANKS1A, HLA-DQA1, SEC31A, PITRM1, SRPK1, TJP2, CLIP1, RSU1, DTX4, CD33, CD74, CDH1, B3GNT2,
SLC9A7, USP6NL, CDK7, PPP2R2A, RNF44, CCNG1, CANX, USP25, EPRS1, PEX1, HSD17B4, ATXN7, SYNE3, BBS1, HLA-B, ST3GAL6, LPAR3, HSP90AB1, CYBB, XPOT, SLC17A1, PROSER1, CPSF6, PARVA, GLUD2,
TRIP12, MAN2A1, FZD4, RPL27A, GPATCH8, GNPAT, NPC1, TRIM22, TCERG1, RAP2B, COBLL1, RPS10, KLHL21, TAF4B, RSF1, SLC39A6, ST6GAL1, MYCBP2, PDZD8, DNAJA1, IARS1, SPG21, KCNS3, LRRC8D, DHX57,
OSBP, ELOVL5, JCHAIN, CLIC4, ZC3HAV1, ZFC3H1, EIF4G3, DMD, RAPGEF2, SORL1, AVIL, METAP2, MAPRE1, MLEC, COPS2, RSRP1, SORBS1, TOMM20, SLC7A1, TSC1, FNBP1, RRP1B, EIF4B, STAM, CDH6,
CAMSAP1, PABPC1, OSBPL9, HSPA9, FLOT1, TULP4, CHD7, ATP5F1B, SORBS2, SLC35D1, ALAD, DEPTOR, CDC14A, ADGRL2, LTA4H, PPME1, ANKS1B, ECPAS, MCCC2, PHF11, PLAA, CELF2, CCNA1, SEC63, PCBP1,
NINJ2, CX3CR1, DIAPH2, AQR, CD164, MYOF, HLA-E, PPT2, NNT, CAPRIN1, MYH10, FHOD3, CLDN10, ZNF106, ZBED4, KLKB1, GFPT1, CXCL10, RIPK2, ZFAND5, ITGA4, DCTN4, DCHS1, CELSR2, APC,
CUL3, HADHB, FLT1, CSDE1, FNDC3B, ASXL2, LOC730101, DOCK9, DYRK2, TOPORS, SRPRA, ABCB6, PTER, WDR48, NR4A2, SH3BP4, UBXN2B, MTREX, SATB1, ANKRD27, GAL3ST4, LINC01963, SERPINI1, WAC, AMT,
OLFML2A, RRAGA, YTHDF3, PCDH17, ARHGAP26, HLA-A, FAM168A, RAB3GAP2, SSH1, SRP14, UPF2, SKIC3, ZFYVE26, LCP1, RSRC2, BRPF1, YES1, ADAMTSL3, STX3, FIG4, TBCE, GIGYF2, KTN1, IGBP1, DYSF,
FNDC3A, SYNJ2, HSPA12A

Decreased expression (300):
CIRBP, ARF5, TRMU, TWF2, CBX8, NELFB, PRDM12, RUSF1, BCL7C, CCDC85B, TM4SF20, CBX3, H1-10, HEMK1, NXPH3, MASP1, EXOSC9, YIPF2, MFSD11, ZNF785, REX1BD, GFER, CARHSP1, CXCL3, CFD,
TEDC2, NAP1L4, COASY, FASTK, FPGS, PYCR3, P3H4, NDUFA9, DUSP21, IGFLR1, GRM4, ZNF771, TSSC4, MZT2A, TOR3A, EGFL7, AUP1, UBE2I, BOLA1, IKBKG, S1PR4, ZNF226, EMC9, ABCB8, H2AC18,
POLD2, MTG1, RAB31, KRT33A, CHMP1A, TXNRD3, SDF4, SLC25A30, AIPL1, GPS1, KLHDC4, THAP7, NOC4L, OXLD1, G0S2, RHBDD3, THOC5, PTGS2, NFYC, ZMYM1, ELP5, ARFRP1, MLN, TRABD, RNASE1,
CENPX, AAGAB, TRAPPC3, RHBG, MRPL12, B4GALT2, PRKAG1, ASIP, RRP7A, PPP4C, E2F1, ARHGAP4, FKBP4, SLC25A11, ING4, POLM, ZNF205-AS1, OGFR, UCKL1, TUBA3D, ARPC1B, MAGOHB, ARL6IP4, SMARCB1, STAMBP,
MYDGF, VSIG10, INTS1, DGCR6L, SLC2A8, S100A13, MBD3, CHKB, DUS2, KLHL22, ANAPC2, SLC15A1, TMPRSS6, ABHD17A, GRTP1, SECTM1, IGF2BP3, EVA1B, MPG, RORC, TMEM106C, MKS1, OGDH, ATXN7L1, FBXL15,
ATP5F1E, CST8, SIVA1, PYGO1, SPI1, SCAND1, HSPBP1, PHEX, PGPEP1, MAGEB2, CCDC134, PPCS, ACADS, HIRIP3, OPRD1, ABHD10, SLC25A10, NUBP2, ZNF821, FASTKD4, C17orf75, NUDT1, RECQL4, NFU1, PMVK,
RALY, TMEM223, PCDHGA9, TELO2, PTHLH, RPS6KB2, ZNF205, CCDC57, PSMD13, RHOC, BEGAIN, KIRREL1, H2AC14, THG1L, PODXL2, SOSTDC1, RAB11B, NAA10, SGTA, VPS9D1, NFIB, H2AC13, INE1, GPAA1, MEGF6,
FAM90A1, IFNAR1, EIF2B5, EN2, HAUS4, NRBP1, CLDN15, AP4M1, CRYBB2P1, BRD9, DYRK1B, U2AF1, NPFFR1, TAOK1, LY6E, H1-3, RNF126, KLHL27, TUT1, MRPL52, ZSCAN2, SPTB, ADORA1, DIO3, RAB5IF,
PKDREJ, SIRT6, CEACAM3, AMH, GAS2L1, RPL10L, TRIP13, BIRC5, MYO19, PTPRH, GINS2, SNAPC2, VAX2, CCIN, CIB2, POM121L9P, CLDN5, DECR1, NCAPH2, DHODH, HFE, GPRC5B, CHPF2, LTBP4, SEC24C,
PEX10, POLR2H, BET1L, SLC25A12, CIDEC, H2AC8, MRPL20, GPD1, KIF25, H4C1, DNMT3L, DNASE1, BICDL1, PXMP2, TNFRSF1A, NKIRAS2, WDR25, NPRL3, TBC1D22A, CCNP, UTP14A, RECQL5, OR1G1, GNAI2, SLC11A1,
CDH17, GSDMD, SRD5A3, DPY19L1P1, MRM2, WDR62, TEX264, CHMP6, SLC22A14, CCT8L2, MXD4, ANPEP, TBL3, SLC12A4, HAUS7, LZTFL1, CRYBB1, RPGRIP1, EEF1D, ELSPBP1, INSL6, NUCKS1, ZNF839, S1PR5, IRX4,
ZNF696, FAAP24, PRPF19, HSD11B1, BBS10, PRSS21, ACP2, COQ4, CACNA1G, AURKAIP1, PTK7, HGS, MC3R, CYBC1, FKBP14, COL9A2, VPS4A, PRKACB, PCDHA9, BRME1, ZNF500, NADK, GINS1, MOSPD3, CAMTA2
